Organism: Homo sapiens
Source: Enrichr library Sciplex Drug Perturbation Signatures 2025
Set type: genes differentially expressed after treatment with a drug or compound
Resource: https://jaspar.elixir.no/

Up-regulated or higher (500):
AAK1, AAMDC, ABCA1, ABCA5, ABCC1, ABCC5, ABHD12, ABHD18, ABHD3, ACAD10, ACAP2, ACOX1, ACSL3, ACYP2, ADAM17, ADGRG6, ADI1, AFF1, AFF4, AK1, AKAP13, AKR1B1, AKR1C1, AKR1C2, ALCAM,
ALDH3A2, ALDH3B1, ANKRD17, ANO6, APBB2, APLP2, APMAP, APP, AQR, ARF4, ARHGAP5, ARHGAP9, ARID4B, ARIH1, ARL8B, ARRDC3, ASAH1, ASPH, ATF7IP, ATOSA, ATP11B, ATP1B1, ATP1B3, ATP6V1A, ATP6V1D,
ATRN, ATRX, ATXN2, ATXN3, AUTS2, AVL9, AZIN1, B4GALT1, B4GALT5, BASP1, BCL2L11, BICD1, BICDL1, BIRC6, BMPR1A, BMPR2, BTAF1, C3, CADM1, CADM2, CAPN2, CASK, CBFA2T2, CCDC6, CCDC91,
CCNYL1, CCSER2, CDC42BPA, CDK13, CDK19, CDR2, CEMIP2, CENPP, CEP95, CHD6, CHKA, CHORDC1, CLSTN1, CLTA, CLTC, CMSS1, CNNM4, COG5, COL5A2, CP, CPEB4, CREG1, CREM, CRK, CSNK1A1,
CTSD, CUL3, CYP20A1, DCAF10, DDIT3, DENND4A, DENND4C, DHRS3, DMXL2, DNAH14, DNAJA1, DNM3, DPYD, DUSP5, DYNC1H1, DYNC1LI2, EEF2, EEIG1, EFNA5, EFR3B, EIF4A1, ELL2, ELOF1, ENAH, ENSA,
EPB41L4A, EPB41L5, EPHX1, EPS15L1, EPS8, ERBIN, ERN1, ESCO1, EXOC6B, FAM120B, FAM234A, FARP2, FBXL20, FBXO11, FBXO33, FBXW7, FERMT2, FGA, FGD6, FGG, FMNL2, FNBP1, FNBP4, FNDC3A, FNDC3B,
FOXO3, FRK, FTH1, FTL, FUS, G3BP1, GAPVD1, GAREM1, GARRE1, GCLC, GCLM, GDE1, GGPS1, GLCE, GLS2, GNA12, GNB5, GNPDA1, GNS, GOLGB1, GOLM1, GPATCH8, GPHN, GRN, GSR,
GTF2B, H2AC6, H2BC5, H2BC6, H3-3B, HEATR5B, HECTD4, HERC1, HERC4, HGSNAT, HIF1A, HM13, HNRNPC, HNRNPLL, HOMER1, HOMER2, IDH1, IFRD1, IFT88, IGF2BP3, IGFBP4, IRAK2, IRS2, ITFG2, ITGAV,
ITGB1BP1, ITPR2, JMJD1C, JPT1, JUP, KAT6A, KDM5B, KDM7A, KDSR, KIAA0319, KIAA0319L, KIDINS220, KIF1B, KLF7, KLHL15, KLHL24, KMT2C, KTN1, KYNU, L2HGDH, LCOR, LDLR, LGR4, LITAF, LOC112694756,
LPCAT3, LRCH3, LRP11, LRPPRC, LRRC58, LUC7L, LURAP1L, M6PR, MAML2, MAN1A2, MANBA, MAP2K1, MAP3K14, MAPK8, MARCHF7, MARK3, MAST2, MBTD1, MDM2, METAP2, METTL8, MFF, MICAL3, MRNIP, MRPL13,
MTCH2, MTFMT, MYCBP2, MYO9A, MYO9B, MYOF, NAMPT, NCOA1, NCOA7, NDFIP1, NEK9, NETO2, NFE2L2, NFIB, NFKBIZ, NIBAN2, NOSIP, NPEPPS, NPLOC4, NQO1, NR4A2, NR4A3, NRP2, NT5C2, NUDCD3,
NUFIP2, NXN, OGA, OGDH, OSBPL1A, OSBPL8, OSGIN2, OSMR, P4HA1, PABPC1, PAFAH1B1, PARP4, PARVA, PAWR, PAXBP1, PCBP2, PCDH9, PCDHB16, PCYOX1, PDCD6IP, PEAK1, PEG10, PHF20, PHGDH, PHLDB2,
PI4KA, PIKFYVE, PIP5K1A, PITPNA, PKM, PLD3, PLOD2, PLPP1, POLR2A, POLR2L, POU2F1, PPFIA1, PPM1D, PPP1R13B, PPP2R5E, PPP3CA, PPP3CB, PPP6R3, PRDX1, PREPL, PRKCSH, PRTG, PSEN1, PSME4, PTEN,
PTGR1, PUS7, R3HDM1, RAB10, RAB2A, RAB7A, RABGAP1, RABGAP1L, RALGAPA1, RALGAPA2, RAP1A, RAP1B, RAPH1, RBMS1, RCOR1, RHEB, RLF, RND3, RNF115, RNF130, RNF216, RNF24, RNF34, RPL12, RPL13A,
RPL15, RPL18, RPL28, RPL36, RPL37A, RPL8, RPLP0, RPLP1, RPS17, RPS18, RPS2, RPS5, RPS6, RPS6KA5, RRAS2, RSPO3, RTN4, RUNX1, SAV1, SCAMP2, SCD, SCN9A, SEC24B, SELENOI, SEPTIN10,
SERINC5, SESTD1, SFTPA2, SIRT1, SKP1, SLC16A1, SLC20A2, SLC25A13, SLC25A21, SLC25A25, SLC2A13, SLC30A9, SLC35F5, SLC38A1, SLC38A2, SLC44A1, SLC66A3, SLFN5, SMARCA1, SMCHD1, SMG1, SMIM14, SMURF2, SMYD3, SNX1,
SOS2, SPAG9, SPECC1, SPIRE1, SPPL2A, SPPL3, SPSB1, SPTAN1, SQSTM1, SRPK2, SRRM2, SRSF4, STAT3, STIP1, STK24, STK40, STX12, STX6, SUFU, SYAP1, SYNE2, TAF15, TANK, TAOK3, TARBP1,
TARS3, TBC1D16, TBC1D9, TBK1, TBX18, TENT2, TFPI, TGFBI, THADA, THSD7A, TLE1, TLN2, TMBIM6, TMEM131, TMEM135, TMEM165, TMEM41B, TNFRSF21, TNPO1, TPT1, TRA2A, TRA2B, TRAPPC9, TRIM33, TRIO,
TRPC1, TRPM7, TSC22D2, TSG101, TSKU, TTC19, TUT4, TXN2, TXNRD1, TYW1B, UBAP2, UBE2H, UBE2O, UBL4A, UBP1, UBR3, UGCG, UGDH, USP33, USP34, USP47, USP54, UTP6, VCL, VMP1,
VPS13A, VPS13C, VPS26A, VPS8, WASHC4, WDR26, WDR70, WDR72, WNK1, WRN, WSB1, WWOX, YLPM1, YWHAZ, ZCCHC2, ZER1, ZFAND6, ZNF280C, ZNF394, ZNF518A, ZNF609, ZNF638, ZSWIM5, ZSWIM6, ZSWIM7

Down-regulated or lower (500):
ABCC2, ABI2, ABL2, ABR, ACACA, ACLY, ACTG1, ACTN4, ADAMTS10, ADCY8, AGAP1, AGR2, AKAP12, AKR1B10, AKR1C3, ALDH1A1, ALDH3A1, ANK3, ANKRD44, ANP32B, ANXA1, ANXA13, ANXA4, AOPEP, AP3B1,
ARHGAP11B, ARHGAP26, ARHGAP35, ARHGEF28, ARID1B, ARID2, ARL4C, ASPM, ATAD2, ATE1, ATG7, ATP2A2, ATP9A, ATXN7L1, AXL, BABAM2, BAIAP2L1, BAZ1B, BAZ2B, BBX, BCAS1, BCAS3, BICC1, BMPR1B, BOD1L1,
BRCA1, BRI3BP, BSG, C5, CA12, CACNA1D, CACNA2D1, CACNG8, CALD1, CAMK1D, CAMKMT, CAPNS1, CATSPERB, CAVIN1, CCDC57, CCND1, CCND3, CCNI, CCNY, CD44, CDC27, CDH17, CDK6, CDKAL1, CEACAM6,
CELSR1, CEMIP, CENPF, CEP128, CFH, CHD3, CHD9, CLDN2, CLIP1, CLIP2, CLMN, CLU, CMIP, CNTLN, CNTN1, CNTNAP3B, COL4A3, COMMD1, COPA, COX6B1, COX8A, CPLX2, CPNE4, CRADD, CREB3L2,
CSDE1, CSGALNACT1, CTBP2, CUEDC1, CUL5, CUX1, CYB5B, CYP24A1, CYP2S1, DCBLD2, DDX56, DENND1A, DGKD, DHDDS, DHX57, DIAPH3, DKK1, DNAAF5, DNAAF9, DNAJC11, DNAJC22, DNAJC7, DNM1, DOCK1, DOCK10,
DOCK5, DSCAML1, DUSP16, ECHDC2, ECT2, EGLN1, EHBP1, EIF4B, EIF4G1, EIF5AL1, ELMO1, EML4, EMP2, ENO1, EPB41L1, ERC2, ERGIC1, EVA1C, EXOC4, EXOC6, FADS2, FAF1, FAM107B, FAM168A, FAM222B,
FANCC, FANCI, FARS2, FASN, FBL, FBXL17, FBXO17, FCGBP, FCHSD2, FDPS, FGFR1, FGL1, FHIT, FIGN, FILIP1, FLNA, FLNB, FMN1, FN1, FOSL1, FOXK1, FRMD3, FTO, FZR1, GABRB3,
GALNT15, GAPDH, GCNT3, GEN1, GFPT1, GLIS3, GNAQ, GPR39, GPX2, GRAMD1A, GRAMD1B, GRB14, GRIN2D, GSAP, GSE1, GTF2IRD1, GULP1, HDAC8, HDGF, HECW1, HGD, HIP1, HIPK2, HJURP, HKDC1,
HMGCS1, HSP90B1, HSPH1, IARS1, IBTK, ICE2, IGF1R, IGFBP3, IGSF11, ILF3, IMMP2L, INO80, INPP4B, ITFG1, ITGA3, ITGB5, KANSL1, KCNT2, KDELR1, KIF13A, KIF13B, KIF14, KIF18B, KIF5B, KIFC3,
KLF5, KNTC1, KPNA6, KPNB1, KRT18, KRT7, KRT8, KRT81, KSR1, LAMB1, LARGE1, LARP1, LCLAT1, LIMCH1, LINGO2, LMAN2, LMNA, LPGAT1, LPP, LRMDA, LRP10, LRRFIP1, LRRK1, LRRK2, LTBP4,
MACF1, MACROD2, MAML3, MAP3K20, MAP4, MAP7, MAVS, MBD5, MCPH1, MCU, MED13L, MEIS3, MELK, METTL15, METTL16, MGLL, MGST1, MISP, MKI67, MKLN1, MLXIP, MORC4, MPG, MPRIP, MRPS18B,
MSI2, MSRB3, MTA3, MTCL1, MTCL2, MTHFD1L, MTUS1, MUC5AC, MUC5B, MVP, MYADM, MYLK, MYO10, MYO18A, MYO1E, MYO5C, MZT2A, NCAPD2, NCEH1, NCOA2, NCOA3, NCOR1, NCOR2, NECTIN2, NEDD4L,
NF1, NFAT5, NHP2, NHS, NHSL1, NIPSNAP1, NOSTRIN, NOTCH3, NPAS2, NR2F2, NR5A2, NRCAM, NRG1, NRP1, NSD1, NSMCE2, NTN4, NTRK3, NUCKS1, OPHN1, PACS1, PAPPA, PARD3, PARD3B, PATJ,
PBX1, PCED1B, PCNX2, PDE10A, PDE1C, PDE3A, PDE4B, PDE4D, PDE7B, PDE8A, PDIA6, PDLIM5, PDS5A, PDXK, PFN1, PHACTR2, PLA2G4A, PLCH1, PLD5, PLEC, PLEKHA5, PLEKHA6, PLEKHA7, PLEKHH2, PMEPA1,
POLA1, POLR1A, PON2, POTEF, PPIB, PPP1R9A, PPP4R1, PPP6R2, PRC1, PRKCA, PROCR, PRRC2C, PTPN12, PTPRA, PTPRF, PTPRJ, PTPRM, PTPRS, R3HDM2, RAD51B, RAI14, RAP1GAP2, RASA2, RBFOX3, RBL1,
RBM28, RBM47, RBMS2, RERE, RFX3, RHOBTB1, RHOC, RIN2, RNASE12, RNF19A, RNF43, RORA, RPH3AL, RPL19, RPS11, RPS14, RRBP1, RREB1, RTN4RL2, RUSC2, S100A10, SBF2, SEMA3C, SEPTIN9, SERBP1,
SETD5, SF3B3, SGCD, SGCE, SH3RF2, SHANK2, SHLD1, SHTN1, SIPA1L3, SKIL, SLC12A2, SLC22A3, SLC25A43, SLC35F3, SLC39A11, SLIT3, SLX4IP, SMAD2, SMC4, SMIM44, SNRPB, SP3, SPATS2, SPTBN1, SSH1,
SSRP1, ST6GAL2, STAG2, STAT6, STK32B, STX8, SUMF1, SYNE1, SYT1, TACC1, TACC2, TANGO6, TASP1, TBC1D22A, TBC1D5, TBC1D8, TBL1X, TBL1XR1, TCERG1, TCF12, TCF7L2, TEAD1, TENM3, TESC, THSD4,
TKT, TLN1, TM4SF1, TM4SF20, TM4SF4, TMCC1, TMEM117, TMEM120B, TMEM51, TMOD3, TMPO, TMPRSS4, TMSB10, TNS3, TOM1L1, TOP2A, TOP6BL, TP63, TPI1, TPX2, TRAF3, TTC28, TUBA1B, TUBB, U2SURP,
UBE2M, UBE2R2, UBTF, UNC13A, USP3, VCAN, VDAC1, VIM, VPS35L, VPS54, VPS72, WDR62, WWC1, WWTR1, XIAP, XRCC4, XRCC5, ZBTB20, ZBTB38, ZFHX3, ZMAT4, ZMYND8, ZNF618, ZNF652, ZNRF3

Gene set: A549 JQ1 10UM 72H
